Gene set: Adenine_MIA PaCa-2
Species: Homo sapiens
Database: Harmonizome dataset Tahoe Therapeutics Tahoe 100M Perturbation Atlas
Description: Adenine perturbation in MIA PaCa-2 cell line (Tahoe Therapeutics)
Set type: drug perturbation
Association: gene-drug perturbation associations by differential expression of gene following drug perturbation
Measurement: gene expression by RNA-seq

Increased expression (100):
- NFAT5 (nuclear factor of activated T cells 5)
- POTEF (POTE ankyrin domain family member F)
- PSD3 (pleckstrin and Sec7 domain containing 3)
- MACF1 (microtubule actin crosslinking factor 1)
- CD44 (CD44 molecule (IN blood group))
- CAPRIN2 (caprin family member 2)
- WWTR1 (WW domain containing transcription regulator 1)
- FTH1 (ferritin heavy chain 1)
- WARS1 (tryptophanyl-tRNA synthetase 1)
- EEF2 (eukaryotic translation elongation factor 2)
- SERPINE1 (serpin family E member 1)
- NPAS2 (neuronal PAS domain protein 2)
- PLEKHA4 (pleckstrin homology domain containing A4)
- ZDHHC14 (zDHHC palmitoyltransferase 14)
- GPRC5A (G protein-coupled receptor class C group 5 member A)
- ARHGAP5 (Rho GTPase activating protein 5)
- BIRC3 (baculoviral IAP repeat containing 3)
- EZR (ezrin)
- RAPH1 (Ras association (RalGDS/AF-6) and pleckstrin homology domains 1)
- BCAR3 (BCAR3 adaptor protein, NSP family member)
- PTPN12 (protein tyrosine phosphatase non-receptor type 12)
- P4HB (prolyl 4-hydroxylase subunit beta)
- HIVEP2 (HIVEP zinc finger 2)
- ITGB1 (integrin subunit beta 1)
- ANGPTL4 (angiopoietin like 4)
- PODXL (podocalyxin like)
- SERPINA3 (serpin family A member 3)
- JUN (Jun proto-oncogene, AP-1 transcription factor subunit)
- DST (dystonin)
- NFKBIA (NFKB inhibitor alpha)
- VEGFA (vascular endothelial growth factor A)
- RUNX1 (RUNX family transcription factor 1)
- EGR1 (early growth response 1)
- TPM4 (tropomyosin 4)
- TSC22D1 (TSC22 domain family member 1)
- RPS8 (ribosomal protein S8)
- SEC24A (SEC24 homolog A, COPII component)
- B2M (beta-2-microglobulin)
- SCD (stearoyl-CoA desaturase)
- ATP2B4 (ATPase plasma membrane Ca2+ transporting 4)
- TXNIP (thioredoxin interacting protein)
- ERRFI1 (ERBB receptor feedback inhibitor 1)
- PCDH1 (protocadherin 1)
- ITPR3 (inositol 1,4,5-trisphosphate receptor type 3)
- NAV2 (neuron navigator 2)
- RPS6 (ribosomal protein S6)
- EIF2AK2 (eukaryotic translation initiation factor 2 alpha kinase 2)
- RPS12 (ribosomal protein S12)
- DPYSL2 (dihydropyrimidinase like 2)
- HMGA1 (high mobility group AT-hook 1)
- HLA-B (major histocompatibility complex, class I, B)
- NIBAN2 (niban apoptosis regulator 2)
- ASAP2 (ArfGAP with SH3 domain, ankyrin repeat and PH domain 2)
- ENO2 (enolase 2)
- RPL37 (ribosomal protein L37)
- PTPRF (protein tyrosine phosphatase receptor type F)
- UPP1 (uridine phosphorylase 1)
- LOXL2 (lysyl oxidase like 2)
- RPL37A (ribosomal protein L37a)
- SLC4A7 (solute carrier family 4 member 7)
- UAP1 (UDP-N-acetylglucosamine pyrophosphorylase 1)
- HLA-E (major histocompatibility complex, class I, E)
- ZFP36L1 (ZFP36 like 1 zinc finger CCCH-type)
- SMURF2 (SMAD specific E3 ubiquitin protein ligase 2)
- FMNL2 (formin like 2)
- CITED2 (Cbp/p300 interacting transactivator with ED-rich tail 2)
- SLK (STE20 like kinase)
- TRIO (trio Rho guanine nucleotide exchange factor)
- SEPTIN9 (septin 9)
- ASAP1 (ArfGAP with SH3 domain, ankyrin repeat and PH domain 1)
- CALR (calreticulin)
- EIF4G1 (eukaryotic translation initiation factor 4 gamma 1)
- SEMA3C (semaphorin 3C)
- EREG (epiregulin)
- PDE10A (phosphodiesterase 10A)
- KMT2E (lysine methyltransferase 2E (inactive))
- PPP1R15A (protein phosphatase 1 regulatory subunit 15A)
- AHNAK2 (AHNAK nucleoprotein 2)
- OGT (O-linked N-acetylglucosamine (GlcNAc) transferase)
- EMP1 (epithelial membrane protein 1)
- TP53BP2 (tumor protein p53 binding protein 2)
- ANXA2 (annexin A2)
- NAV1 (neuron navigator 1)
- CAPN2 (calpain 2)
- VEGFC (vascular endothelial growth factor C)
- HOOK2 (hook microtubule tethering protein 2)
- PABPC1 (poly(A) binding protein cytoplasmic 1)
- ROCK2 (Rho associated coiled-coil containing protein kinase 2)
- TXNRD1 (thioredoxin reductase 1)
- PLK2 (polo like kinase 2)
- PLIN2 (perilipin 2)
- IFIT2 (interferon induced protein with tetratricopeptide repeats 2)
- TGM2 (transglutaminase 2)
- KTN1 (kinectin 1)
- CACNG8 (calcium voltage-gated channel auxiliary subunit gamma 8)
- HSPA9 (heat shock protein family A (Hsp70) member 9)
- SOD2 (superoxide dismutase 2)
- TPM3 (tropomyosin 3)
- MYC (MYC proto-oncogene, bHLH transcription factor)
- CEP250 (centrosomal protein 250)

Decreased expression (100):
- HSPA5 (heat shock protein family A (Hsp70) member 5)
- MT2A (metallothionein 2A)
- RAD51B (RAD51 paralog B)
- IL1RAPL1 (interleukin 1 receptor accessory protein like 1)
- TMSB10 (thymosin beta 10)
- DLG1 (discs large MAGUK scaffold protein 1)
- PTMA (prothymosin alpha)
- TAS2R14 (taste 2 receptor member 14)
- GCNT2 (glucosaminyl (N-acetyl) transferase 2 (I blood group))
- IMMP2L (inner mitochondrial membrane peptidase subunit 2)
- GNGT1 (G protein subunit gamma transducin 1)
- PRELID2 (PRELI domain containing 2)
- NUCKS1 (nuclear casein kinase and cyclin dependent kinase substrate 1)
- SMC4 (structural maintenance of chromosomes 4)
- SPAG9 (sperm associated antigen 9)
- RBM39 (RNA binding motif protein 39)
- NF1 (neurofibromin 1)
- SBF2 (SET binding factor 2)
- TP63 (tumor protein p63)
- RBM25 (RNA binding motif protein 25)
- NEK10 (NIMA related kinase 10)
- EXOC4 (exocyst complex component 4)
- HSP90B1 (heat shock protein 90 beta family member 1)
- AP3B1 (adaptor related protein complex 3 subunit beta 1)
- ADGRG6 (adhesion G protein-coupled receptor G6)
- DIAPH3 (diaphanous related formin 3)
- LOC112694756 (uncharaterized LOC112694756)
- LRPPRC (leucine rich pentatricopeptide repeat containing)
- SRGAP1 (SLIT-ROBO Rho GTPase activating protein 1)
- MT1X (metallothionein 1X)
- PAN3 (poly(A) specific ribonuclease subunit PAN3)
- ANKRD12 (ankyrin repeat domain 12)
- BIRC6 (baculoviral IAP repeat containing 6)
- DPH6 (diphthamine biosynthesis 6)
- ANLN (anillin, actin binding protein)
- CENPF (centromere protein F)
- HNRNPA2B1 (heterogeneous nuclear ribonucleoprotein A2/B1)
- ZNF292 (zinc finger protein 292)
- BRWD1 (bromodomain and WD repeat domain containing 1)
- TRA2A (transformer 2 alpha homolog)
- TMSB4X (thymosin beta 4 X-linked)
- CEP128 (centrosomal protein 128)
- NSD2 (nuclear receptor binding SET domain protein 2)
- GNAS (GNAS complex locus)
- KDM3A (lysine demethylase 3A)
- USP34 (ubiquitin specific peptidase 34)
- ECT2 (epithelial cell transforming 2)
- HSP90AA1 (heat shock protein 90 alpha family class A member 1)
- MAP3K2 (mitogen-activated protein kinase kinase kinase 2)
- BCKDHB (branched chain keto acid dehydrogenase E1 subunit beta)
- PNISR (PNN interacting serine and arginine rich protein)
- MBD5 (methyl-CpG binding domain protein 5)
- TOP1 (DNA topoisomerase I)
- NCOR1 (nuclear receptor corepressor 1)
- USP9X (ubiquitin specific peptidase 9 X-linked)
- ATRX (ATRX chromatin remodeler)
- DYNC1H1 (dynein cytoplasmic 1 heavy chain 1)
- RCOR1 (REST corepressor 1)
- KLF6 (KLF transcription factor 6)
- HNRNPH1 (heterogeneous nuclear ribonucleoprotein H1)
- ACBD6 (acyl-CoA binding domain containing 6)
- KHDRBS1 (KH RNA binding domain containing, signal transduction associated 1)
- GCLM (glutamate-cysteine ligase modifier subunit)
- FHIT (fragile histidine triad diadenosine triphosphatase)
- COMMD10 (COMM domain containing 10)
- RSRC1 (arginine and serine rich coiled-coil 1)
- ETNK1 (ethanolamine kinase 1)
- FNIP1 (folliculin interacting protein 1)
- RFC3 (replication factor C subunit 3)
- KDM4B (lysine demethylase 4B)
- BABAM2 (BRISC and BRCA1 A complex member 2)
- FUS (FUS DNA/RNA binding protein)
- SLCO1B3 (solute carrier organic anion transporter family member 1B3)
- CFDP1 (chromatin remodeling protein CFDP1)
- POLA1 (DNA polymerase alpha 1, catalytic subunit)
- SCFD1 (sec1 family domain containing 1)
- AHCTF1 (AT-hook containing transcription factor 1)
- SRPK2 (SRSF protein kinase 2)
- KIAA1958 (KIAA1958)
- SMAD2 (SMAD family member 2)
- SRGN (serglycin)
- MIS18BP1 (MIS18 binding protein 1)
- BCAS3 (BCAS3 microtubule associated cell migration factor)
- OGA (O-GlcNAcase)
- PHIP (PHIP subunit of CUL4-Ring ligase complex)
- ZNF217 (zinc finger protein 217)
- DCAF6 (DDB1 and CUL4 associated factor 6)
- ABI2 (abl interactor 2)
- SPIDR (scaffold protein involved in DNA repair)
- MKI67 (marker of proliferation Ki-67)
- MORF4L2 (mortality factor 4 like 2)
- PRKDC (protein kinase, DNA-activated, catalytic subunit)
- LPP (LIM domain containing preferred translocation partner in lipoma)
- HMGB2 (high mobility group box 2)
- RRM2 (ribonucleotide reductase regulatory subunit M2)
- RTTN (rotatin)
- SYNCRIP (synaptotagmin binding cytoplasmic RNA interacting protein)
- OLA1 (Obg like ATPase 1)
- SKP1 (S-phase kinase associated protein 1)
- UACA (uveal autoantigen with coiled-coil domains and ankyrin repeats)
